Organism: Homo sapiens
Source: Enrichr library LINCS L1000 Chem Pert
Set type: genes differentially expressed after treatment with a drug or compound
Resource: https://clue.io/

Up-regulated or higher (82):
CYLD FOSL1 GSTM3 DDB2 TFAP2B MLLT11 MAP1LC3B KIAA0485 DSP AMIGO2 STOM SCPEP1 SAT1 AMACR RRAGD SPATA20 CXCL9 HOMER1 ATP1B1 DDX17 PDE8B TM4SF1 MXRA5 GOLGA8A PTPRE
TCIM TXNIP INPP1 SGK1 SEL1L3 GAA RBKS LIMCH1 SYBU SORBS3 TSC22D3 GOLGA8B PDGFA FUCA1 PERP ASPH TOX3 ZNF91 ALDH1A3 RARRES1 GPX1 TMEM45A IER5 GOLM1 PHLDA3
AGR2 BIK CEACAM6 DUSP10 ADRB2 RNASET2 CTSB GADD45A ADO SESN1 STXBP2 KLF4 GBP2 LOC283683 MAOA RFX5 EGR2 FAS UBXN4 CST3 ZMAT3 UCP2 TUBB2B NACC2 CDKN1A
OXTR TENT5A HSP90B1 TBX3 GNAI1 CPM KIF5C

Down-regulated or lower (127):
ATP11B, CKS1B, CDCA3, BUB1, CDC25A, DLGAP5, RFC3, RNASEH2A, RRM1, KIF4A, KIF20A, TNFAIP6, FANCG, UBE2S, BIRC5, STMN1, H2AZ2, VRK1, ASPM, NDC80, IGFBP5, TMEM176B, CDT1, MELK, POLD2,
FEN1, GINS2, ESR1, IFI44L, PRIM1, CDK1, TIMELESS, DCK, IFITM1, MCM7, KIFC1, NUSAP1, CCNB2, LTF, LAMP5, SNAP25, SMC4, NEK2, NCAPH, CEP55, CDKN3, IFI44, TMPO, MCM2, MCM6,
KIF11, PRC1, PTTG1, OIP5, FANCI, DSCC1, ESPL1, AURKA, APOBEC3B, CDCA8, ADD3, SKP2, LMNB1, CDC45, SLC7A11, MAD2L1, PLK1, CENPF, HJURP, PLK4, GSTO1, SUV39H1, SHMT2, CDC20, CENPU,
TYMS, SPC25, MCM5, USP18, GTSE1, MKI67, AURKB, LUM, MCM10, EZH2, TPX2, ATAD2, PCLAF, H2AX, RFC4, PSIP1, MCM4, CENPA, DHFR, UBE2C, ASNS, HMMR, TRIP13, CCNA2, YKT6,
CLEC5A, HPRT1, RACGAP1, RANBP1, KIF15, TTK, NCAPG, HMGB2, TACC3, MSH6, TMEM97, GINS1, MCM3, TK1, MSH2, TOP2A, DNAJC9, BARD1, NPM3, RRM2, PBK, PHGDH, FOXM1, SIVA1, NCAPG2,
CDK2, CENPN

Gene set: LJP005 MCF7 24H-mitoxantrone-0.37
